Set: CPC006 SNUC4 6H-mln2238-10.0
Species: Homo sapiens
Database: Enrichr library LINCS L1000 Chem Pert
Set type: genes differentially expressed after treatment with a drug or compound
Resource: https://clue.io/

Up-regulated or higher (103):
ABCF2, ACTG1, ADCY2, ADH5, AGL, AKAP13, ALDH3A1, ALDH3B1, ANKRD12, ANXA11, AOX1, AP1M2, APOOL, AQP1, ARFIP2, ARHGAP28, ARID4B, ASB4, ASIC2, ASRGL1, ATG9A, ATXN10, AVEN, BACE1, BAP1,
BASP1, C11orf71, C5, C6orf62, CALM1, CALM3, CAPZA2, CARMIL1, CCDC106, CCDC59, CCL25, CCND1, CCND3, CCR9, CD81, CEP85, CFAP68, CHRNA9, CLN8, CMAS, COPS7B, CREB3L1, CTAGE1, DDX31, DICER1,
DIPK2B, DNPH1, DPY19L2P2, DYNLT1, DYRK1B, EDEM3, EGOT, EP300, EPHA3, ERLIN1, FGF5, FN1, GLP2R, GLUL, HEBP1, HLTF, HNF4G, HSP90B1, HSPG2, HSPH1, HTR5A, IL13RA1, INTS3, ITGA4, KNOP1,
LAMB4, LIMK1, LSM14A, LYRM1, MARS1, MVB12B, NREP, OAT, PAX8, PCLAF, PHGDH, PLCE1, PPARG, PPWD1, PRCP, PRLH, PSMD9, PTK2B, PTMA, PWP1, SH3BP5, SPEN, STIMATE, TRIM13, UBE2C,
VAMP2, ZZEF1, ZZZ3

Down-regulated or lower (68):
- ABCC6 (ATP binding cassette subfamily C member 6)
- ACTL7A (actin like 7A)
- ACTR5 (actin related protein 5)
- ADAMTS7 (ADAM metallopeptidase with thrombospondin type 1 motif 7)
- ADSL (adenylosuccinate lyase)
- AKR1C1 (aldo-keto reductase family 1 member C1)
- ALB (albumin)
- ALMS1 (ALMS1 centrosome and basal body associated protein)
- ALX3 (ALX homeobox 3)
- AP3S2 (adaptor related protein complex 3 subunit sigma 2)
- ARAP2 (ArfGAP with RhoGAP domain, ankyrin repeat and PH domain 2)
- ARHGAP35 (Rho GTPase activating protein 35)
- ARL3 (ARF like GTPase 3)
- ARL6IP4 (ARF like GTPase 6 interacting protein 4)
- ASGR1 (asialoglycoprotein receptor 1)
- ASMT (acetylserotonin O-methyltransferase)
- BAHD1 (bromo adjacent homology domain containing 1)
- BAMBI (BMP and activin membrane bound inhibitor)
- BLNK (B cell linker)
- BLOC1S1 (biogenesis of lysosomal organelles complex 1 subunit 1)
- CALU (calumenin)
- CCP110 (centriolar coiled-coil protein 110)
- CDC5L (cell division cycle 5 like)
- CDK10 (cyclin dependent kinase 10)
- CETN3 (centrin 3)
- CIAPIN1 (cytokine induced apoptosis inhibitor 1)
- CNOT4 (CCR4-NOT transcription complex subunit 4)
- COPB2 (coat protein complex I subunit beta 2)
- CRB1 (crumbs cell polarity complex component 1)
- CRYZ (crystallin zeta)
- CYP1A1 (cytochrome P450 family 1 subfamily A member 1)
- DNTTIP2 (deoxynucleotidyltransferase terminal interacting protein 2)
- DOK4 (docking protein 4)
- DPYSL4 (dihydropyrimidinase like 4)
- DSP (desmoplakin)
- DTNB (dystrobrevin beta)
- ECEL1 (endothelin converting enzyme like 1)
- EFCAB14 (EF-hand calcium binding domain 14)
- ELK4 (ETS transcription factor ELK4)
- FGF14 (fibroblast growth factor 14)
- FOXG1 (forkhead box G1)
- GOLIM4 (golgi integral membrane protein 4)
- GPATCH1 (G-patch domain containing 1)
- HTR2C (5-hydroxytryptamine receptor 2C)
- HTR3A (5-hydroxytryptamine receptor 3A)
- IL16 (interleukin 16)
- IPO9 (importin 9)
- ITGA8 (integrin subunit alpha 8)
- JMJD6 (jumonji domain containing 6, arginine demethylase and lysine hydroxylase)
- KDELR2 (KDEL endoplasmic reticulum protein retention receptor 2)
- MAPKAPK2 (MAPK activated protein kinase 2)
- MGRN1 (mahogunin ring finger 1)
- NPBWR2 (neuropeptides B and W receptor 2)
- OR1D2 (olfactory receptor family 1 subfamily D member 2)
- PIK3R4 (phosphoinositide-3-kinase regulatory subunit 4)
- PMP22 (peripheral myelin protein 22)
- PTPRO (protein tyrosine phosphatase receptor type O)
- RAP1GAP (RAP1 GTPase activating protein)
- RECK (reversion inducing cysteine rich protein with kazal motifs)
- SGF29 (SAGA complex associated factor 29)
- SKIC2 (SKI2 subunit of superkiller complex)
- STAT5B (signal transducer and activator of transcription 5B)
- STX1A (syntaxin 1A)
- TGM1 (transglutaminase 1)
- TRPM3 (transient receptor potential cation channel subfamily M member 3)
- UBE2L6 (ubiquitin conjugating enzyme E2 L6)
- XK (X-linked Kx blood group antigen, Kell and VPS13A binding protein)
- ZNF821 (zinc finger protein 821)
